# Cerivastatin-7 mg/kg in Corn Oil-Rat-Skeletal muscle-3d

Organism: Rattus norvegicus
Source: Enrichr library DrugMatrix
Set type: genes differentially expressed in rat or human cells and tissues after a compound
Resource: https://ntp.niehs.nih.gov/drugmatrix/

Up-regulated or higher (274):
Acsl1, Pcca, Rnf139, Ndufb11, Tns1, Fkbp5, Ankrd9, Fbxo6, Prpsap2, Scnm1, Plekhf1, Dcn, Psmd11, Cebpd, Acaa2, Pdk4, Pgp, Coq10a, Fn3k, Decr1, Vdac2, Eef2k, Ccng1, Cops2, Mrps23,
Pmpca, Srsf5, Psmc5, Emc3, Nnt, Rrp7a, Sorbs1, Pcmtd2, Atp5pb, Nek7, Shmt2, Creg1, Slc4a1ap, Tmem41a, Gstp1, Tmt1a, Gnpat, Pecr, Retreg1, Ndufs6, Thada, Mgp, Tob2, Muc17, Vezf1,
Tcp11l2, Kmt2b, Slc2a4, Ifngr1, Sypl1, Dgat2, Slc7a12, Idh3g, Acacb, Urgcp, Ppp1r3c, Mrpl41, Pnrc1, Pfkfb1, Alpk3, Dst, Ltap1, Tln2, Wdr45, Cpt2, Mcl1, Pgm1, Atosa, Nlgn2, Uckl1,
Hibadh, Sult1a1, Mrps35, Depp1, Sar1b, Kcna2, Pnpla2, Cox8b, Tor1aip1, Fabp1, Hectd1, Tspan8, C20h6orf136, Cd36, Ucp3, Ppp3ca, Nudt7, Pgap6, Asb8, Mat2b, Sdhb, Fh, Arid2, Ikzf5, Pccb,
Cyp1a1, Ubl3, Hmga2, Gpha2, Acadm, Net1, Phlda3, Mtus1, Cox5a, Fech, Cdadc1, Six1, Tfb2m, Ipo7, Pde4dip, Myot, Agl, Plec, Ppm1a, Auh, Cyp4b1, Ybx3, Cox6a2, Cep85, Fabp2,
Pik3ip1, Vegfa, Abra, Klf9, Sert1, Eif5b-ps1, Ptp4a3, Mrps5, Cmss1, Smad5, Mcee, Scn1b, Chac1, Zfp36, Slc25a20, St3gal6, Ece1, Urod, Acat1, Acadl, Vamp5, Trim63, Pabir1, Tpt1, Hrc,
Mrpl16, Asic3, Fdft1, Tmem65, Tbx1, Ipo13, Snx5, Gja1, Ndufs7, Kgd4, Wbp2, Amfr, Rpl6, Il15, Bpgm, Obscn, Abtb2, Oser1, Mylk2, Irf2bpl, Med25, Pcyt1a, Ppp1cb, Wbp1l, Bach1,
Ldhd, Gyg1, Atp5f1a, Gda, Tnks2, Araf, Usp2, Qki, Ccz1, Gpcpd1, Glul, Adamtsl4, Rmnd5a, Ddit4l, Spsb1, Aldh6a1, Idh3a, Myf6, Tmem82, Vps51, Csde1, Pfkm, Klhdc3, Mafb, Oxa1l,
Sesn1, Per1, Mrpl9, Txnip, Mlycd, Maf1, Plpp7, Arrdc2, Cpt1b, H1f0, Ube2g1, Ramp2, Sptbn1, Pts, Myoc, Tsc22d3, Gpx3, Hspa8, Luc7l2, Echs1, Pdk2, Fth1, Nptxr, Lage3, Rere,
Dnaja2, Pdp1, Ypel3, Atp1a3, Clpx, Herpud1, Nomo1, Lamp1, Psme4, Nipsnap1, Psmd2, Ube2b, Ckm, Ndufs2, Kcnt1, Thbs4, Atp5mc2, Ivd, Cd1d1, Eif4ebp1, Slc25a25, Cisd1, Nol3, Npm1, Tcea3,
Ctsf, Adhfe1, S100b, Hbp1, Abtb1, Klf15, Slc12a2, Dnajb6, Foxa3, Marchf6, Myl11, Enc1, Timp4, Ndufa3, Acadvl, Bckdk, LOC690109, Hadhb, Fmc1, Osbpl9, Ctsd, Crat, Ceacam9, Cox7b

Down-regulated or lower (325):
Acta2, Actl6a, Actr10, Adgre5, Adora3, Adsl, Ahdc1, Akr1a1, Akr1b1, Akt1, Alkbh3, Ankrd10, Anp32e, Anxa1, Anxa5, Apln, Apoo, Arf4, Arl6ip5, Armcx3, Atp1b1, Atp1b3, Atp5mc1, Atp5mc3, Atp5po,
Babam2, Bag2, Bag3, Banf1, Bcap31, Bin1, Bola3, Btbd1, Bzw1, C13h1orf115, C18h18orf32, Ca3, Cacna2d1, Cacng1, Calm2, Calm3, Camk2b, Casq1, Casq2, Cav1, Cav3, Cavin1, Cd63, Cd74, Cdc50a,
Cdh13, Cdkn1c, Cep19, Cfl1, Ciao2b, Cltc, Cnn1, Col14a1, Col1a1, Col4a1, Col5a1, Col5a3, Col6a1, Col6a3, Copa, Cops4, Cops9, Cryab, Csrp1, Cstb, Cxcl12, Cxxc5, Cycs, Dffa, Dhrs7c,
Dlgap4, Dnajc8, Dstn, Dus1l, Dusp3, Dync1li2, Dynll1, Eef1b2, Eef1g, Eef2, Ehd2, Eif4e2, Eif5, Eln, Emc10, Fam120a, Fam89b, Fam98a, Fcna, Fermt2, Fitm1, Flna, Fos, G0s2, Gadd45gip1,
Gamt, Gask1b, Glod5, Glycam1, Gtf2h5, Hacd1, Hadh, Hhatl, Hmgn1, Hmgn3, Hnrnpk, Hopx, Hspa5, Hspb6, Hspb8, Hspe1, Igfbp5, Itga7, Itgb1bp2, Kdelr2, Klc1, Klhl5, Kmt5a, Lamtor2, Laptm4b,
Ldb3, Ldha, Ldhal1, Ldlr, Lgals1, LOC685883, Lrrfip1, Lsm5, Macrod1, Maged2, Map2k1, Mapk6, Mdh1, Mdh2, Memo1, Mesd, Mfn2, Micos10, Mlip, Mllt3, Mpc1, Mrfap1, Mrpl11, Mrpl17, Mrpl28,
Mrpl45, Mustn1, Myadm, Mybpc2, Mybph, Myl3, Ndufb10, Ndufb2, Ndufb5, Ndufb8, Nexn, Cbfb, Nid2, Nme2, Nnat, Npc2, Nrep, Ntmt1, Ola1, Ostf1, Pacsin3, Palm2akap2, Papss1, Pcbp1, Pcolce,
Pdlim1, Pdlim3, Pfdn1, Pgam1, Pgk1, Phb2, Phkg1, Pitpnb, Plcd4, Plk2, Pmp22, Pole4, Polr3d, Popdc1, Popdc2, Postn, Ppp3r1, Prelid1, Prph, Prxl2b, Psma2, Psma4, Psmb3, Psmb7, Psme1,
Psme2, Puf60, Raly, Rarres2, Rbis, Rbm8a, Rcn3, RGD1561181, RGD1565157, Rhoa, Rhot1, Rnf217, Rnf7, Rnpep, Rpl10, Rpl10a, Rpl12, Rpl21, Rpl23, Rpl32, Rpl39, Rps10, Rps11, Rps15, Rps17,
Rps19, Rps20, Rps3a, Rps6, Rpsa, Rrad, Rraga, RT1-Da, Rtl8a, S100a13, S100a16, S100a4, Samm50, Sdhd, Selenof, Septin2, Serbp1, Sh3bgr, Sike1, Slc16a3, Slc25a3, Slc25a4, Sln, Smarcd3, Sncg,
Snrnp27, Snrpb, Snw1, Snx3, Sox18, Sparc, Spop, Ssc4d, Ssr2, Stac3, Stat3, Stbd1, Stmn1, Strip1, Sub1, Tacr1, Tagln, Tagln2, Taldo1, Tardbp, Tbca, Tceal8, Tceal9, Tfrc, Tigar,
Timm10, Timm13, Timm17a, Tjap1, Tmed9, Tmem11, Tmem134, Tmem256, Tmem38a, Tmem38b, Tmod4, Tnfrsf12a, Tomm22, Tpcn1, Tpm1, Tpm2, Tpm4, Tppp3, Trappc13, Trim35, Trim72, Trir, Tsc22d4, Tsen34, Tspan12,
Tuba1b, Tubb4b, Tubb5, Txn1, Tyrobp, Uba2, Ube2f, Ube2l3, Uqcc2, Uqcrh, Uso1, Usp28, Usp5, Vash2, Vdac3, Vim, Wdr1, Wdr83os, Wtap, Xirp1, Ywhag, Ywhah, Zfp330, Zfp36l1, Zmat2
